Organism: Homo sapiens
Source: Enrichr library LINCS L1000 Chem Pert
Set type: genes differentially expressed after treatment with a drug or compound
Resource: https://clue.io/

Up-regulated or higher (71):
AAK1, ALDOB, ALG12, ALG8, AP3S2, ARHGAP6, ASPN, BAZ2A, BIN3-IT1, BRD3OS, CCND1, CCND2, CCR1, CEP104, CEP76, COL11A1, DEFB1, DNMT1, DNTTIP2, EFCAB11, FAM149B1, GABBR1, GABBR2, HTR3A, HUNK,
IDH3G, IGF1R, IGHM, IL16, IPO9, IPPK, ITCH, ITGA4, JMJD7, KCND3, KCNJ12, KCNS3, KDM4A, KERA, KRIT1, LHCGR, LOC145678, MACO1, MARS1, MOG, MSX1, NPEPL1, NPHS1, NPM1, NPRL3,
NRIP2, NRIP3, P2RY13, PARM1, PATJ, PGGT1B, PIGH, PRPF18, PSD4, REEP4, SERPINA6, SFRP1, SOS2, ST8SIA3, TAPBPL, TBC1D1, TDRD3, TM4SF1, XK, ZNF10, ZSWIM1

Down-regulated or lower (40):
AP1M2, APOA1, ARHGAP25, ATP2A3, BEX4, CALCB, CASQ1, CDH4, CENPS, CEP83, CHD7, CHRNA3, CHRNG, DHX29, DHX9, DR1, FEZ2, GH1, GPATCH8, HADH, HADHA, HCG4, HLTF, HSD17B12, LDB3,
MVB12B, NIPSNAP1, PSIP1, PSMD4, PTPRF, QTGAL, RALGDS, RAP1GAP, RNH1, SQOR, SZRD1, TERT, TLR4, TNFRSF4, TOP2A

Set: CPC012 HA1E 6H-BRD-K64985742-10.0
